Organism: Homo sapiens
Source: Harmonizome dataset CMAP Signatures of Differentially Expressed Genes for Small Molecules
Set type: small molecule perturbation
Association: gene-small molecule associations by differential expression of gene following small molecule perturbation
Measurement: gene expression by microarray

Increased expression (99):
- SERHL2 (serine hydrolase like 2)
- CPN2 (carboxypeptidase N subunit 2)
- SH3BP2 (SH3 domain binding protein 2)
- TSPAN9 (tetraspanin 9)
- PDE8B (phosphodiesterase 8B)
- RNF126P1 (ring finger protein 126 pseudogene 1)
- RIF1 (replication timing regulatory factor 1)
- MIIP (migration and invasion inhibitory protein)
- GABRR2 (gamma-aminobutyric acid type A receptor subunit rho2)
- FSCN1 (fascin actin-bundling protein 1)
- DNMT3A (DNA methyltransferase 3 alpha)
- NAG18
- SEC24D (SEC24 homolog D, COPII component)
- MUC1 (mucin 1, cell surface associated)
- LPCAT4 (lysophosphatidylcholine acyltransferase 4)
- ZNF442 (zinc finger protein 442)
- TTC33 (tetratricopeptide repeat domain 33)
- LILRB3 (leukocyte immunoglobulin like receptor B3)
- ARSB (arylsulfatase B)
- ALDH4A1 (aldehyde dehydrogenase 4 family member A1)
- NHERF2 (NHERF family PDZ scaffold protein 2)
- TOP3B (DNA topoisomerase III beta)
- CACNA1H (calcium voltage-gated channel subunit alpha1 H)
- PDK3 (pyruvate dehydrogenase kinase 3)
- PTK6 (protein tyrosine kinase 6)
- TRIB2 (tribbles pseudokinase 2)
- MAMLD1 (mastermind like domain containing 1)
- FEZ1 (fasciculation and elongation protein zeta 1)
- F3 (coagulation factor III, tissue factor)
- SIGLEC15 (sialic acid binding Ig like lectin 15)
- YY2 (YY2 transcription factor)
- PML (PML nuclear body scaffold)
- COX4I1 (cytochrome c oxidase subunit 4I1)
- ATP9A (ATPase phospholipid transporting 9A)
- ZNF710 (zinc finger protein 710)
- CAMK1 (calcium/calmodulin dependent protein kinase I)
- ZFHX4 (zinc finger homeobox 4)
- ZFP36L1 (ZFP36 like 1 zinc finger CCCH-type)
- KIF13A (kinesin family member 13A)
- ZC3H7B (zinc finger CCCH-type containing 7B)
- TBKBP1 (TBK1 binding protein 1)
- HBS1L (HBS1 like translational GTPase)
- RGS12 (regulator of G protein signaling 12)
- SLC25A21 (solute carrier family 25 member 21)
- UTP14A (UTP14A small subunit processome component)
- LOC390998
- EHD2 (EH domain containing 2)
- UBXN6 (UBX domain protein 6)
- PDLIM7 (PDZ and LIM domain 7)
- HOXC8 (homeobox C8)
- SGCG (sarcoglycan gamma)
- EFCAB11 (EF-hand calcium binding domain 11)
- GALNT12 (polypeptide N-acetylgalactosaminyltransferase 12)
- ARHGEF4 (Rho guanine nucleotide exchange factor 4)
- CDH2 (cadherin 2)
- MID1 (midline 1)
- NCKAP1 (NCK associated protein 1)
- FAM120C (family with sequence similarity 120 member C)
- PLPPR1 (phospholipid phosphatase related 1)
- PRKG2 (protein kinase cGMP-dependent 2)
- DOC2A (double C2 domain alpha)
- PXN (paxillin)
- PADI1 (peptidyl arginine deiminase 1)
- NF1 (neurofibromin 1)
- SENP6 (SUMO specific peptidase 6)
- ATG3 (autophagy related 3)
- EXO5 (exonuclease 5)
- DCBLD2 (discoidin, CUB and LCCL domain containing 2)
- VEGFA (vascular endothelial growth factor A)
- SHANK2 (SH3 and multiple ankyrin repeat domains 2)
- SCN10A (sodium voltage-gated channel alpha subunit 10)
- TOP3A (DNA topoisomerase III alpha)
- HLA-DPA1 (major histocompatibility complex, class II, DP alpha 1)
- GJA8 (gap junction protein alpha 8)
- DNAJC8 (DnaJ heat shock protein family (Hsp40) member C8)
- NDOR1 (NADPH dependent diflavin oxidoreductase 1)
- RHOBTB2 (Rho related BTB domain containing 2)
- HIC2 (HIC ZBTB transcriptional repressor 2)
- VAC14 (VAC14 component of PIKFYVE complex)
- IGL (immunoglobulin lambda locus)
- GNG4 (G protein subunit gamma 4)
- VN1R1 (vomeronasal 1 receptor 1)
- GRK3 (G protein-coupled receptor kinase 3)
- EFNA3 (ephrin A3)
- FBXW4P1 (F-box and WD repeat domain containing 4 pseudogene 1)
- RAD54L2 (RAD54 like 2)
- ABLIM3 (actin binding LIM protein family member 3)
- KLHL20 (kelch like family member 20)
- LAMP1 (lysosome associated membrane protein 1)
- SUN1 (Sad1 and UNC84 domain containing 1)
- VDAC3 (voltage dependent anion channel 3)
- RIPOR1 (RHO family interacting cell polarization regulator 1)
- SEMA4G (semaphorin 4G)
- KHDRBS2 (KH RNA binding domain containing, signal transduction associated 2)
- TRIM3 (tripartite motif containing 3)
- KAZALD1 (Kazal type serine peptidase inhibitor domain 1)
- CSF1R (colony stimulating factor 1 receptor)
- RECQL5 (RecQ like helicase 5)
- RPL13P5 (ribosomal protein L13 pseudogene 5)

Decreased expression (99):
- MBTD1 (mbt domain containing 1)
- SLC26A2 (solute carrier family 26 member 2)
- RAMP1 (receptor activity modifying protein 1)
- TNRC6B (trinucleotide repeat containing adaptor 6B)
- RNF31 (ring finger protein 31)
- GSTCD (glutathione S-transferase C-terminal domain containing)
- H4C6 (H4 clustered histone 6)
- IRF1 (interferon regulatory factor 1)
- SERPINA3 (serpin family A member 3)
- H2AC18 (H2A clustered histone 18)
- FKBP10 (FKBP prolyl isomerase 10)
- CYP26A1 (cytochrome P450 family 26 subfamily A member 1)
- RTL10 (retrotransposon Gag like 10)
- ALOX12P2 (arachidonate 12-lipoxygenase pseudogene 2)
- SCMH1 (Scm polycomb group protein homolog 1)
- GPC3 (glypican 3)
- CWF19L1 (CWF19 like cell cycle control factor 1)
- ZNF580 (zinc finger protein 580)
- RELB (RELB proto-oncogene, NF-kB subunit)
- XRCC3 (X-ray repair cross complementing 3)
- GPATCH2L (G-patch domain containing 2 like)
- CIDEC (cell death inducing DFFA like effector c)
- DEAF1 (DEAF1 transcription factor)
- MID1IP1 (MID1 interacting protein 1)
- PODXL2 (podocalyxin like 2)
- FYCO1 (FYVE and coiled-coil domain autophagy adaptor 1)
- SYT17 (synaptotagmin 17)
- CDKL3 (cyclin dependent kinase like 3)
- PCDHB8 (protocadherin beta 8)
- PDLIM2 (PDZ and LIM domain 2)
- USP27X (ubiquitin specific peptidase 27 X-linked)
- KREMEN2 (kringle containing transmembrane protein 2)
- GTF2A1 (general transcription factor IIA subunit 1)
- TSPYL2 (TSPY like 2)
- TMCC2 (transmembrane and coiled-coil domain family 2)
- GLS2 (glutaminase 2)
- LMO2 (LIM domain only 2)
- KLF7 (KLF transcription factor 7)
- KIF13B (kinesin family member 13B)
- USP5 (ubiquitin specific peptidase 5)
- STARD13 (StAR related lipid transfer domain containing 13)
- CTAGE9 (CTAGE family member 9)
- PCDHB3 (protocadherin beta 3)
- TWF2 (twinfilin actin binding protein 2)
- ZNF747 (zinc finger protein 747)
- FURIN (furin, paired basic amino acid cleaving enzyme)
- OTUD3 (OTU deubiquitinase 3)
- ITPKB (inositol-trisphosphate 3-kinase B)
- RCBTB1 (RCC1 and BTB domain containing protein 1)
- CCNL2 (cyclin L2)
- FUZ (fuzzy planar cell polarity protein)
- RNF25 (ring finger protein 25)
- LAMB3 (laminin subunit beta 3)
- TAOK1 (TAO kinase 1)
- DHX35 (DEAH-box helicase 35)
- KCTD15 (potassium channel tetramerization domain containing 15)
- WWC2 (WW and C2 domain containing 2)
- CCDC88C (coiled-coil and HOOK domain protein 88C)
- KATNIP (katanin interacting protein)
- C1orf35 (chromosome 1 open reading frame 35)
- ENO2 (enolase 2)
- STX1A (syntaxin 1A)
- COPS7B (COP9 signalosome subunit 7B)
- SLC17A5 (solute carrier family 17 member 5)
- ANXA2P3 (annexin A2 pseudogene 3)
- ANKFY1 (ankyrin repeat and FYVE domain containing 1)
- HIVEP3 (HIVEP zinc finger 3)
- TRAIP (TRAF interacting protein)
- HECTD3 (HECT domain E3 ubiquitin protein ligase 3)
- MAB21L4 (mab-21 like 4)
- EAF2 (ELL associated factor 2)
- SCN1B (sodium voltage-gated channel beta subunit 1)
- GPR27 (G protein-coupled receptor 27)
- TRAF2 (TNF receptor associated factor 2)
- MGC12488
- RNF170 (ring finger protein 170)
- OLFML2A (olfactomedin like 2A)
- SPIDR (scaffold protein involved in DNA repair)
- RIBC2 (RIB43A domain with coiled-coils 2)
- NT5C (5', 3'-nucleotidase, cytosolic)
- NRSN2 (neurensin 2)
- MATK (megakaryocyte-associated tyrosine kinase)
- PLCXD1 (phosphatidylinositol specific phospholipase C X domain containing 1)
- BCORL1 (BCL6 corepressor like 1)
- MC1R (melanocortin 1 receptor)
- ZNF227 (zinc finger protein 227)
- ZNF276 (zinc finger protein 276)
- ATP7B (ATPase copper transporting beta)
- CAPN15 (calpain 15)
- SGTA (small glutamine rich tetratricopeptide repeat co-chaperone alpha)
- KLHL12 (kelch like family member 12)
- ZNF816 (zinc finger protein 816)
- TUBA3C (tubulin alpha 3c)
- SLC12A8 (solute carrier family 12 member 8)
- NT5DC3 (5'-nucleotidase domain containing 3)
- MED4 (mediator complex subunit 4)
- RAB11FIP5 (RAB11 family interacting protein 5)
- IFI6 (interferon alpha inducible protein 6)
- BBOF1 (basal body orientation factor 1)

Gene list: apramycin-7334
